Organism: Homo sapiens
Source: Harmonizome dataset LINCS L1000 CMAP CRISPR Knockout Consensus Signatures
Set type: gene perturbation
Association: gene-gene associations by differential expression of gene A following perturbation of gene B
Measurement: gene expression by L1000 assay

Increased expression (250):
HSPA1A PCNA S100A9 S100A8 HSPA6 CEACAM6 STK10 DUSP5 THBS2 IL1RN CXCL8 ECM1 RRAGD PDZK1IP1 KLK10 MAP4K4 IFI27 ISG20 GALNT3 ADM PHLDA2 CRYAB LCN2 SMPDL3A AKAP12
KRT23 SFRP4 ABLIM1 LGMN GPX3 CRK MAFB HOPX MX1 RARRES2 SAT1 AEBP1 BTG1 SERPINB2 INHBA S100A7 PERP S100P MAP7 ALOX5AP CHAC1 IKBKE TACSTD2 MALL TRIM16
CD14 IL6R KHDRBS3 AK1 C1QTNF3 FGFBP1 MBL2 KRT15 SPINK2 KLF6 CKS2 MCL1 REEP5 PSAP SERPING1 COG7 ZKSCAN1 MTUS1 MS4A4A CXCL5 EPCAM LY96 GPR137B INAVA HMOX1
H2BC5 TM4SF1 IFI6 HTR2B DIPK1A DNAJB9 CYBB PI3 TNFAIP3 KCTD12 NAGK PROM1 CXCL1 TSPAN13 TRIM29 KLK11 SIRPA IRF7 LYN RIN2 CHGB CITED2 RSAD2 CCND2 FN1
TFPI2 ATP6V0E1 SERPINB5 LIPG SPRR3 RAD23B IER3 SLC2A3 ATP8B1 IFI44L KMO GPNMB H2AC6 ALDH1A3 POLR2D IL32 RHCG IER5 ISG15 JUP ETFB NPIPB3 AKR1B10 FGB SCEL
NRCAM ASPN ARPC3 AK4 SMC1A PYCARD MFAP5 SERPINB8 ZNF160 BEX4 MYO1B FABP7 ATP6V1B2 TAGLN GOLT1B GPRC5A RALA MVP MARCKS SPRR2B KRT19 CALML5 FOS ZMYM2 CD52
JPT1 SPRR1B PRNP NR0B1 SERPINB1 ALDH3A1 ARMCX3 NEU1 BBOX1 PMAIP1 TPM4 SERINC1 YME1L1 AKR1C2 DSTN HSPA2 TMEM230 MAP1LC3B ATF3 IFI16 LXN CPVL LUM C1S SMAD3
IPO7 CCL20 ASXL2 GALNT14 JAG1 NCKAP1L PPP1R15A CSTA FYB1 IFIT1 ZNF430 RNF125 ADGRG6 JAK1 CLDN7 AP1S1 AKIRIN1 SERPINB7 STEAP1 NAB1 P4HA2 HERC6 RAB8B HSPB1 SS18
FOSB ZNF331 TM4SF4 ASS1 COX7A1 H2BC12 FOSL2 DNAJB1 BCL2A1 RNF167 ALDH1A1 STX3 CTSB S100A10 TRIB2 GCNT3 AQP3 FRMD4B SASH1 AP1S2 PDIA3 CHIC2 GUSBP3 KLHL24 PDLIM2
CEBPG RAB1A UPP1 MORC4 C1QA DDIT3 FLNA GSK3B VAMP5 ANXA2P2 TRAM1 IFIT3 NOX4 TIMP4 ZC3H12A OGA MPHOSPH8 DENND1B TIPARP DNTT PDE4B ZMAT3 KLK13 GPSM3 NR4A1

Decreased expression (249):
ID1 CHKB CCP110 RTN1 FGFR3 LGALS1 MYBL1 ADIRF CD40 CDKN2C MECOM KCNN4 SLC6A8 TMT1A KIF20A SRGN ARNT2 FABP1 TMSB15A PPP3CA CD320 AKR7A2 COL4A5 SYT1 NCAPD3
LAMP5 CBS HCRT GLUD1 HNRNPA3 NTRK2 PTP4A2 PTCH1 SLC2A4RG ALCAM LZTFL1 NID1 SEMA3C PPARG PIN1 SLC26A3 DMD TPSAB1 EIF4G1 CPS1 GREB1 PWP1 GPM6A HK2 TFF3
RAD51AP1 APPBP2 ORC1 HS2ST1 FBXO5 SUB1 MDFIC GRIA2 WNT5A EIF1AY NRGN UBR7 PLD3 HSD17B4 NETO2 POGLUT2 E2F8 CEP70 LRIG1 APLP2 PLA2G12A GSTM3 DMXL1 AGPAT5 PSD3
CA2 SLC39A8 FUT9 GSTT1 SELENBP1 CAMKK2 C8orf33 GLO1 SIRT3 DNAJA3 SAP30 NMU SESN1 ANPEP RPS6KA2 NR2F1 MDK COL6A1 CDCA4 GUSB EFHD1 SPC25 DDHD2 SUCLG2 ACSM3
ACSL5 KIF11 CNPY3 PPP1R3C PDE10A FAM171A1 HERC2 DCXR PKP4 NDRG3 FGFR2 BANK1 MXI1 PBLD SLC7A8 SUSD5 DZIP1 TFAP2A FASN NEIL3 SRC ENOPH1 KIF18B ZMIZ1 CREG1
PDGFRA NAT1 RXRA HMG20B ADD3 KLHL23 PDE2A MMUT ASF1B DYNC2H1 KIF18A RUNX3 ENPP2 PRKCA TMA16 RTF1 DPYSL3 BDNF FBN2 EMID1 LGR5 FKBP4 PDE8A SORD SUOX
MAP3K7 RAD54B PSIP1 GNMT SLC16A5 FOXF1 RLIG1 ALDH6A1 PLA2G4A NUP107 RTN3 HADHA UGT2B17 HSDL2 ANGEL2 PPP2R1B CFTR ZG16 NDC80 SLC38A1 MT1G NCKIPSD KIF15 TRIP13 MT1M
SLC16A1 ADGRL2 PLK4 UBE2N USP7 PBX1 DHRS11 JCHAIN KDM1A CHN1 CELSR1 EIF2AK2 CYC1 MEST SERPINI1 KIF23 C1orf115 SYBU GCLC SRI NFIC MCTP1 DENND1A ANKRD27 APOBEC3G
CTBP1 NR2F6 ATP6V0E2 PBK NELL2 CHPT1 PUF60 PIGR PGAP1 GBE1 SPAG16 PENK DDAH1 PLAGL1 ABCC4 KANK2 MICAL3 HDAC4 UCP2 CCDC92 JRKL KCNMA1 SYNC KCTD14 FKTN
FOXG1 COL6A2 SLC14A1 FRYL SEPTIN2 LARS2 PHF20 EIF4E ARHGAP11A EPS8 DNPH1 SAXO6 SLC37A4 S100A2 CCNE2 IGFBP5 CEP15 BST2 NVL TOGARAM1 RAPGEF5 SMYD2 THY1 OIP5

Gene set: PDIK1L
PDLIM1 interacting kinase 1 like.  (NCBI Entrez Gene Database, 149420)
Link: https://ncbi.nlm.nih.gov/gene/149420
